Down-regulated Genes In Striatum Of Foxp1 KO Vs WT Mice GSE62718
Mus musculus, Enrichr library HDSigDB Mouse 2021

Study: GSE62718
Set type: gene signatures collected for Huntington's disease research
Resource: https://www.hdinhd.org/

Genes (221):
Ablim2, Ace, Actn1, Actn2, Acvr1c, Acvrl1, Acy1, Adamtsl5, Ago4, Amz1, Ano3, Arc, Arg2, Arhgap10, Arhgap27, Arhgap33, Arhgdib, Arhgef15, Arid3b, Arl4d, Asb11, Asb2, Asphd2, B3gnt2, Bbs9,
Bcr, C1qtnf12, C2cd2l, Cabcoco1, Calcoco1, Cass4, Cbr3, Ccdc88c, Ccn1, Ccno, Cdh8, Cdh9, Cep128, Chdh, Chrm4, Ciart, Cish, Clspn, Cnr1, Cnst, Cntnap3, Coch, Col11a2, Col17a1, Cpne5,
Crocc, Dbp, Dcc, Ddit4l, Ddx11, Dgat2, Dkk2, Dmkn, Dnah1, Dusp1, Efcc1, Egfl8, Egr2, Egr4, Ehbp1l1, Epb41, Epor, Erf, Fam181a, Fam222a, Fam228a, Fam241a, Fam78a, Fancb, Fbln5,
Fbxl16, Fbxo32, Ffar3, Flna, Foxo1, Foxp1, Fsbp, Fxyd2, Gabrd, Gcnt2, Glyctk, Gmpr, Gnb5, Gpr155, Gprin3, Gpx6, Grb7, Hipk4, Hmcn2, Hpca, Hrh3, Igsf9, Ikzf3, Il17rc, Il2rb,
Inf2, Isyna1, Itga11, Itga5, Itga9, Jag1, Jcad, Junb, Kcna4, Kcnab1, Kcnh4, Kcnip2, Kcnj2, Kcnk2, Kcnt1, Kctd17, Kif17, Klc3, Klf16, Klhl1, Krt10, Krt26, Krt9, Lingo3, Lmo2,
Lpl, Lratd2, Lzts3, Melk, Mtcl1, Muc3a, Mxd1, Myo3b, Myom3, Nab2, Necab2, Nek2, Ngef, Nmnat3, Npas4, Nr1d1, Nr4a1, Nucb2, Odf4, Onecut2, Oxgr1, Pard6b, Per1, Phex, Plcxd1,
Pld5, Pmepa1, Pou3f1, Ppargc1b, Ppp1ca, Ppp4r4, Prima1, Prrt4, Ptch2, Ptpn5, Pwwp2b, Rap1gap, Rarg, Rasgef1b, Rbm38, Rcn1, Reln, Rfx2, Rgs11, Ric8b, Rpe65, Rps12, Rps6ka4, Rreb1, Ryr1,
Ryr3, Sap25, Sec14l1, Sec14l3, Sema3f, Sez6, Sh2d5, Shb, Shisa2, Slc26a5, Slc38a5, Slc38a8, Slc6a6, Slc9a2, Smpd3, Sorcs2, Spata2l, Spint1, Spmap2, Spry2, St8sia2, St8sia3, Stard10, Strn, Syt6,
Tagln, Tbc1d8, Tdrp, Tesc, Tgfa, Tgfbr3l, Thbs3, Tmem200b, Tmem252, Tmprss9, Tpd52l1, Tpst1, Traip, Trim11, Ttc34, Usp28, Vrk1, Vwa7, Xrra1, Zbtb8a, Zfyve28
